Gene set: AZD2858_HS-578T
Species: Homo sapiens
Database: Harmonizome dataset Tahoe Therapeutics Tahoe 100M Perturbation Atlas
Description: AZD2858 perturbation in HS-578T cell line (Tahoe Therapeutics)
Set type: drug perturbation
Association: gene-drug perturbation associations by differential expression of gene following drug perturbation
Measurement: gene expression by RNA-seq

Increased expression (100):
IGFBP3 PLEC MYH9 COL6A3 EEF2 LDHA HSP90AB1 HSPA5 ENO1 LOC112694756 PPP1R15A COL6A1 RPL3 AHNAK NFE2L1 FLNA SOD2 NPM1 MYO10 ERRFI1 EEF1A1 HSP90B1 PLOD2 MAP4K4 CXCL8
HIVEP2 CTNNA1 CALR HILPDA COL5A1 COL4A1 SQSTM1 YWHAQ HYOU1 RACK1 HNRNPU EIF4G1 VEGFA HNRNPA2B1 ZBTB38 RPS4X POSTN EEF1G MSN B2M TLN1 PALM2AKAP2 SPTBN1 CAPZB GFPT2
JAG1 FAT1 RPL7 FAM107B SFPQ RPL23 PCM1 DYNC1H1 CENPF FXR1 DPYSL2 NLRP1 APLP2 ST3GAL1 SLC6A6 HNRNPA1 WWTR1 POLR3D SPOCK1 CCDC200 MLF1 H1-4 HNRNPC CANX GNB1
AP2M1 SDC2 IGFBP7 TNFAIP3 TPI1 SLC39A7 SETBP1 ARHGDIA SBDS HIPK2 GJA1 SVIL FOSB RPL17-C18orf32 PCBP2 COL4A2 RPS20 TPM3 RND3 NCOR2 RPS2 ARCN1 SUPT6H JUN RBM33

Decreased expression (100):
COL1A1 SPARC VIM TIMP3 NDRG1 PSD3 SERPINE1 PTMA GAPDH FTL IER3 ZBTB20 TMSB10 TM4SF1 PABPC1 TFPI DPYD HLA-B HSP90AA1 F3 TPT1 NKAIN3 HSPA1A RPL35A FN1
TRPS1 ROBO1 DLG1 SBF2 CADM1 GBE1 WSB1 MT1X LOXL2 ADM PAPPA RBMS3 PTK2 SLC38A2 UQCRB TIMP1 PARP14 PRELID2 MAP1B HIP1 ACTG1 VDAC1 ATP13A3 SETD5 ZFAND3
RTN4 FNDC3B KCNMA1 MARCHF6 TMEM158 TBC1D23 VCAN RICTOR SUPT3H SLC25A37 IL6ST TPM4 CCNL1 VPS13B NRP1 COG5 BBX TRIO MAP3K2 NF1 COL1A2 RAD51B RAB1A CYB5R3 KPNB1
DPYSL3 MTDH KLF7 GOLGA4 UBR5 CLINT1 CALM1 LPP UBE2E2 NREP NPEPPS EVI5 THY1 PDE10A AP3B1 BNC2 RPS25 EDIL3 SLC25A36 ATP1B3 SMYD3 ENO2 PTPN12 SEC31A SKIC3
